Set: Huntington's disease DOID-12858 mouse GSE3583 sample 929
Species: Mus musculus
Database: Enrichr library Disease Perturbations from GEO
Study: GSE3583
Set type: genes differentially expressed in disease samples or models against controls
Resource: http://www.ncbi.nlm.nih.gov/geo/

Up-regulated or higher (307):
Cxcl1, C1qtnf12, Ltbr, Xlr, Ogn, Rbp1, Higd1c, Clmp, Phyh, Adm, Ereg, Ccn2, Cd99, Dcxr, Col1a2, Ror2, Pdgfrl, Eva1b, Col6a3, Ndnf, Bend4, Tslp, Gpc4, Carmil1, Prickle2,
Enpp1, Errfi1, Helz2, GM3601, Kif16b, Arsj, Foxc1, H60a, Ssh3, Tent5a, Plagl1, Rbpj, Gm8203, P4ha2, Rassf5, Col6a2, Cxcl10, Il1rl1, Tmc6, Sim2, Septin5, D17H6S56E-5, 1200015M12Rik, Mest, Tdrkh,
Gja1, Tgfbr3, Srpx2, Vegfc, Meg3, Cdr2, Tgfb3, Vars1, Selenop, Ldhb, Ctsz, Calhm2, Ifit1, Rgcc, Stat6, Itpripl2, Col1a1, Pon3, 3930401B19Rik, Erdr1x, Sash1, Pawr, Hoxa10, Bgn, Igfbp5,
Aig1, Man2a1, Slc20a1, Pdp1, Medag, Sbsn, Pdlim4, Mtus1, Ctsh, Hhat, Cdkn1c, Aspn, Ly6e, Cnksr3, Slco4a1, Adamts1, Gcnt1, Plpp3, Emilin1, Nfkbie, B3gnt9, Rian, Tbx18, Ppp3ca, Smoc2,
Ripk3, Pax9, Col3a1, Zfp618, Raet1a, Hoxa11, Aebp1, Osmr, Pgm3, Hoxa2, Igfbp6, Il11ra3, Slc7a2, Dcn, Plaat3, Ckap4, Sesn3, Pctp, Zbtb12, Prrx1, Plcd1, Fgf7, Ly75, Mmp2, Ak5,
Il13ra1, Bag3, 5330406M23Rik, Dnm3os, Slit3, Ccl2, Il6st, Cda, Matn2, Fbxo17, Ubl3, Slit2, Rcan1, Stra6, Pdgfra, Ampd3, Mgst2, Maf, Rgl3, Loxl4, Ebf3, Ccl7, Amacr, Ppbp, Sertad4,
Arhgap29, Cyp1b1, Socs3, Steap3, Mfhas1, Dlk1, Ptgis, Pycr1, Fbn2, Mylip, Blnk, Mmp9, Npr2, Slc38a4, Fn1, Fam3c, Rps6ka1, Hic1, Fam114a1, Fhl2, Prrx2, Tbx15, Gypc, Scarf2, Rgs4,
Kctd15, Zfp9, Ly6c1, Hoxa9, Haus4, Hsd17b11, Igfbp4, Col6a1, Serpine2, Sned1, Kazald1, Gpr153, Gpr176, Trps1, Dusp6, Ttc39a, Cavin2, Cdh11, Plekha2, Gulp1, Parvb, Irx2, Mrc2, Rnase4, Card10,
Tmem176b, Rnf125, Selenbp1, Thbd, Naxd, Arl15, Mpg, Col5a2, Gm3579, Tpm2, Gadd45a, Gask1b, Tuba4a, Syce2, Dancr, Cav1, Loxl1, S1pr3, Wnt10a, Pde8a, Ackr3, Ank, Arhgap28, Bicc1, E430024C06RIK,
LOC100503966, Igf2bp3, Htra1, Bcap29, Lrrc17, Cd82, Hoxc8, Cemip, Nudt4, Ccl5, Agtr2, Kdelr3, Ptx3, Cavin3, Selenom, Gadd45g, Mtcl1, Lama4, Ermardl1, Ddr2, Eid1, Fmn1, Pxylp1, Stat5a, C1qtnf3,
Fam13c, Capn6, Lmo1, Ccnb2, Tmem176a, Tnfaip2, Emb, Lox, Mgp, Hmcn1, Ly6a, H19, Foxc2, C1qtnf6, Sec23a, Tanc2, Hoxb13, Rcn3, Fblim1, Csgalnact1, Glipr1, Procr, Arhgdib, Sox9, Nfkb1,
Trim25, Tmem121, BC028528, Moxd1, Tgfbi, Baiap2l1, Slc43a3, Islr, Irx3, S100a16, Gm15867, Eps8l2, Bcl3, Myo1b, Plscr2, Ccl9, Dsp, AW551984, Slc12a2, Triqk, Tle2, Zic1, Dap, Snord123, Ccn3,
Pink1, Omd, Cth, Acan, Thbs2, Bnc1, Snai1

Down-regulated or lower (293):
Col4a1, Efnb2, Cd109, Arxes2, Ccn4, Cdh26, Fam217b, Nqo1, Prkg2, Perp, Twist2, Sox21, Acsl6, Ccdc122, Hpse, Chst1, Mfsd2a, Inhbb, Rhpn2, Slc35b3, Gprc5b, Pkia, Cap2, Nherf1, Ppm1e,
Ggh, Nacc2, Clcn3, Ahnak2, 2900073C17Rik, 2900092D14Rik, F2r, Col4a6, Lrch2, Lancl3, Itm2a, Tenm3, Tmsb4x, Tiparp, Akap12, Abcg2, Otud6b, Otud1, Pdpn, Btc, Rps6ka6, Cd34, Cdsn, Hsd17b7, Grem1,
Rnf128, Uchl1, Thbs1, Lrrc75b, Gm3373, Sorbs2, Pkp1, Lhx1os, Hipk2, Scara3, Id1, Mr1, Ptgs1, Nceh1, Ramp3, Gpc6, Pantr1, Dpt, Stard4, Rsph1, Syt11, Csf1, St8sia2, Phlda1, Ca5b,
Txndc16, Lypd6, Sod3, Nuak1, Cdh2, Col4a5, Gbe1, Cdc42ep3, Npl, Lratd2, Ccnd2, Olfm1, Rgs16, Pmaip1, Nr2f1, Kif26b, Ckb, Magi3, Ccdc80, Map2, Fam107b, Ehbp1, Qpct, Scrn1, Pdgfb,
Pde8b, Idi1, Creld1, Fendrr, Tubb2a-ps2, Hspb6, Cxadr, Six1, Sprr1a, Tnc, Unc5b, Id3, Col4a2, Ifi211, Il33, Pde3b, Ar, Bmp4, Adamtsl3, Tenm4, Rtkn2, Plvap, Pwwp3b, Herc3, Artn,
Itprid2, Emp2, Pde1b, Megf10, Meis2, Edn1, Ackr4, Serpine1, Lhx2, Garem1, Pvr, Foxf1, Slc6a6, Prkar1b, Kif5c, Slc22a23, Scn5a, Flrt2, Sox2, Igfbp2, Itga3, Timp3, H2-M3, Zbtb20, Sox6,
Tcf4, AIM1, Galnt7, Otx1, Cldn12, Has2, Tspan15, AI506816, Gm2897, Flt1, Spns2, Ppargc1a, Gdnf, Ostm1, Pcdh7, Tlcd5, Pparg, Vdr, Ebp, Shox2, Plcb4, Sspn, Tmem223, Lyn, Slc38a1, Nat2,
Gpat3, Myl9, Hspa13, Zfp422, 5730471H19Rik, Cp, Ms4a4d, Lonrf3, Foxred2, Id2, Entrep3, F2rl1, Kcnab1, Manea, Mmd, Lrp2, Pltp, Flt4, Ces1g, Entrep1, Atp6v0e2, Ppl, Vldlr, Bmper, Mt3,
Chodl, Ifi205, Sall1, Ccdc25, Klhl30, Zfp146, A730054J21Rik, Sytl2, Magohb, Gm6756, Pdlim2, Acaa2, Cenpv, Sox11, Cldn9, Mfap3l, Dhcr7, Porcn, Epb41l4a, Gpm6b, Trabd2b, Mgst1, Rnf145, Id4, Cadm1,
Ptprf, Fam167a, Fhl1, Pdzrn3, Dysf, Smarcd3, Chd7, Fez1, Krt19, Apcdd1, Ccdc181, Arhgap44, Siglecg, Lsm12, Plxna2, Tubb2b, Tspan12, Gpc1, Vav3, Tspan7, Acyp2, Podxl, Alcam, Lmcd1, Ahr,
Enpp5, Pak3, Abcc1, Rasa1, Lhx1, Tceal1, Trim16, Ptgs2, Tlr1, Vamp7, Ano1, Aif1l, Wnt4, Bex1, Eno3, Misp3, Pou3f3, Ism1, Hdac9, Gjb3, Pax6, Tmem171, Tnfaip6, 2200002D01Rik, Foxg1,
Tcf7, Cxcl12, Tagln, Gsta4, Cryab, Tbx20, Mcpt8, Cotl1, Ankrd37, Itga7, Hs6st1, Khdrbs3, Aqp5, Tnnt2, Carns1, Klhdc8a, Tchh
